Silenced gene: GOLGA6A
Species: Homo sapiens
Database: CM4AI KOLF21J CRISPRi Gene Perturbation Atlas, Harmonizome

Up-regulated genes (247):
MANF, IFITM1, POLE, SCN2B, H3-7, SCEL, DMRTC2, RNF17, PTGS2, OR10A3, GBP2, DRD3, CXCR5, LOC102724877, ARRDC3, TSPYL6, CYP4A22, STMN4, AVP, MYBPC3, OR2J1, SMIM47, PLA2G10, SLC17A8, ODAD1,
TLL1, NFILZ, CD8B, TENT5D, NAA11, TSPAN19, QRFP, ZNF562, HNRNPH2, SLC26A1, TBC1D3L, CKM, CLDN16, EFCAB3, HEPACAM, SPI1, DDIT4L, LCN1, MEIOSIN, CYP3A4, HAS2, FAM90A1, GPR35, MZB1, HLA-DQA1,
TTLL10, DDX53, MYF6, CARD9, DET1, TMEM150B, ECM1, SCNN1G, STX18, WNT16, GOLGA6C, CYP2C19, CAGE1, TTLL9, PARS2, PXDC1, SLMAP, BIRC3, VWA3B, TNFRSF13B, PLGLB1, CFAP45, GBA3, PRSS55, INHBC,
A3GALT2, ABLIM3, MAGED4, HRG, SELP, SPATA1, ILKAP, LY86, AMHR2, FAM216B, PAFAH1B3, AHCY, MPZL2, OR10G3, FPR1, EBI3, SOSTDC1, ZFPM2, ENTHD1, COMMD3, IZUMO1, BTLA, SUN1, LY6S, CITED1,
MEIOB, CALHM1, MR1, HIC1, SLC5A2, GPR75, TH, RUMY4, RIMBP2, ACOX2, NOL9, SLC6A1, RSAD2, TLR2, ICAM5, BOK, PLA2G2C, CCDC87, TXLNB, USP17L7, RAB43, PLEKHD1, MRPL53, TAF1L, LHX1,
SOX17, SMPD1, TMEM218, GSS, PLCXD3, TXNDC8, ZNF639, NPY2R, ZDHHC9, CPA2, RGPD3, SLC31A2, SMAP1, ZMYND10, IL22RA1, CSAG3, CTTNBP2NL, SCN10A, PLCL1, CD86, KLF2, ATP13A4, PRR4, NPIPB15, LRRC31,
NCKIPSD, FGF9, KLLN, MS4A5, C22orf31, IL23R, SLC16A8, LGALS7B, GPR52, MST1, CTTNBP2, CT55, LONRF3, H3-4, CFAP276, MEIS1, ACER1, RER1, GMPPB, CD40, SH2D3C, FKBP6, FCER1G, ZNF512B, TAFA3,
FGF7, PIGZ, SRC, APLN, C11orf91, OLIG1, MEIS2, HYCC2, CCN3, CELA2A, ADAM7, VMO1, SLC46A2, IL15RA, ZAN, MKRN3, SLC22A8, CAMKK2, PDYN, SMIM45, IL1R1, DUXB, MPST, VWA3A, SIAH3,
FAM228A, EDN1, AMER3, PIGF, CAPNS1, LENEP, EQTN, UBTF, CD93, CYLC1, ASB10, CLNK, KRT8, KCNK15, SMIM14, PRR22, C2orf66, GPR26, NRROS, SOWAHA, CDH15, CDH17, MUC12, SPNS2, NUTM2A,
SLC29A4, OARD1, IL33, TNFSF4, TREML2, ZBTB48, PI4K2B, ADAM18, CORO6, DPP7, TG, RHCG, TMPRSS12, PKD2L1, PCDHGA9, SFRP5, RBM44, GPR150, ADGRA1, IL19, HKDC1, AMER2
